Set: Pparg OE mouse GSE2192 sample 865
Species: Mus musculus
Database: Enrichr library Gene Perturbations from GEO
Study: GSE2192
Set type: genes differentially expressed after knockdown, knockout, mutation or overexpression of the named gene
Resource: http://www.ncbi.nlm.nih.gov/geo/

Up-regulated or higher (292):
Ogdh, Cox7b, Hspa8, Mrps18a, Cavin2, Cdkn2c, Psmb3, Ubd, Srebf1, Chp1, Rpsa-ps10, Ca3, Rpl39l, Hmgb3, Atp5mk, Slc25a39, Nupr1, Acsl1, Dgat1, Eci2, Mmut, Rhox5, Crat, Arl2bp, Nt5dc2,
Mrpl37, Marchf6, Aco2, GM19491, Aldh1a7, Atp5k-ps1, Atp6v0b, Micos13, C9orf72, Ghitm, Ldha, Rnf11, Timm23, Pgam1, Hspa9, Col4a2, Mrpl30, Ephx2, Slc27a1, Chchd3, Ywhab, Ivd, Aldoa, Cavin1, Decr1,
Mrps34, Fads1, Traf4, Ubb, Hadh, Fabp5, Ifi27, Acly, Ndufs2, Pgls, Mdh2, Gys1, Agt, Gnpat, Atp5f1c, Gpx4, Dld, Hspd1, Phb2, Dlst, Slc5a6, Npc2, Dnaaf10, Lpl, Sdhb,
Mtch2, Ndufb2, Acaa1a, Ndufb8, Scarb1, Polr2l, Adig, Cebpb, Hspe1, Me1, Cpt2, Abhd5, Hsp90aa1, Tob1, Mrpl12, Bcap31, Pck1, Ndufa9, Pabpc1, Suclg2, Fth1, Tfrc, Uqcrb, Scd2, Ran,
Gpc1, Tomm7, Idi1, Reep6, Ndufv1, Ppia, Aldh9a1, Lonp2, Etfb, Alas1, Arxes2, Scp2, Slc25a1, Cox7c, Prkaca, H2bc4, Cox5b, Timm13, Qdpr, Psma5, Cycs, Stard7, Acat2, H3c14, Ndufb11,
Uqcrq, Rtn3, Samm50, Tspo, Uqcrh, S100a1, Mrap, Ppp2r1b, Uqcr10, Acaa1b, Cyp2f2, Thrsp, Apoc1, Mknk2, Psme2, Cfd, Acaa2, Uqcrc2, Gm10221, G0s2, Atp5f1a, Ldhb, Cox6a1, Fdps, Aifm1,
Ubc, Psat1, Ifi27l2a, Pim3, Hsdl2, Adipor2, Sorbs1, Mgst1, Cyb5b, Tmem134, Rplp0, Txn2, Ndufb10, Uqcrc1, Fh1, Psma1, Dbi, Gstz1, Hprt1, Idh1, Rab5if, Ndufb9, Rps2, Ak2, Prnp,
Ndufs3, Timm17a, Prdx1, Cox7a2, Col4a1, Psmb7, Pgm2, Etfa, Kcnj9, Ndufs1, Ndufab1, Nhp2, Taldo1, Akt2, Atp5mj, Nsdhl, Acads, Mrpl51, Lipe, Hadhb, Adipoq, Ndufb6, Angptl4, Gcsh, Acadm,
Fasn, H2af-ps2, Plin2, Sdhc, Acot7, Ndufa2, Stat5a, Mccc1, Ndufa8, Ppp2r5a, Bckdhb, Coq9, Rps6, Ywhag, Atp5po, Atp5f1d, Slc25a5, Hmgcs1, Suclg1, Lpin1, Scd1, Echs1, Pdhb, Fmc1, Rarres2,
Tgoln1, Ndufb5, Lrrc58, Nabp1, Ndufv2, Ndufc1, Ndufs5, Ndufv3, Tkt, Grpel1, Hsd17b12, Hibadh, Cat, Cyb5a, Uqcr11, Prdx3, Atp1b3, Cmbl, Slc25a10, Ppa1, Pex11a, Ndufb3, Ech1, Rpl7a, Eef1a1,
Gpd1, Pnpla2, Anxa2, Retsat, Rgs2, Sdhd, Reep5, Gapdh, Slc1a5, Prxl2a, Sod1, Cyc1, Mrps24, Saraf, Ormdl3, Acox1, Clic4, Dipk1b, Eci1, Mgst3, Fabp4, Sfxn1, Coro1b, Mrpl16, Ybx1,
Plin4, H2ac6, Rpl41, Pcx, Dipk2a, Cs, Lpcat3, Bcat2, Noct, Mlf2, Cbr3, Gpam, Cox6c, Tpi1, Cox7a2l, Msmo1, Cidec

Down-regulated or lower (308):
Dlk1, Marcks, Acta2, Copa, Gm15772, Dcn, Timp3, Lum, Arpc2, C3, Prkar1a, Elob, Kctd10, Ptgis, Dap, Clec3b, Ptp4a2, Rbm17, Gnai3, Rps27rt, Twsg1, Itm2c, Arhgdib, Jund, Igsf10,
Anxa6, Prss23, Rpl37, Mela, Csf1, F3, Mt2, Actg1, Rrbp1, Ghr, Rps27a, Lima1, Hsp90b1, Pdcd4, Ahnak, Pkd2, Laptm4a, Ddx39b, Pfn1, Ewsr1, Cxcl12, Rpl34, Il1r1, Plpp3, Postn,
S100a4, Tmed3, Mmp14, Tuba1c, Igf2, H19, Anxa5, Il11ra3, C1ra, Rpl37a, Rsu1, Spp1, Sgpp1, Rpl23a, Srsf5, Tubb5, Hnrnpd, Bmi1, Rps24, Hk1, Itgb1, Dstn, Kdelr1, Cd34, Gm11353, Islr,
Cfl1, Ptx3, Thy1, Sec61g, Tmsb4x, Actn1, Slc44a1, Cd63, Fbln2, Ikbip, Ly6a, Serpinf1, Prrx1, Cdo1, Igfbp6, Sec31a, Rac1, Rpl21, Myl12a, Cbfb, Fzd2, Ugdh, Nisch, Foxo3, Pdgfra,
Serpinh1, Itm2b, Reck, Myh9, Lgals1, Nucleolin, Rps28, Mt1, Septin2, Clk1, Leprot, Psd, Pcolce, Snai2, Macf1, Nfix, Pnp, Anapc5, Cd81, Matn2, Ddx5, Arl1, Lxn, BC026585, Rps26,
Gm6570, Emb, Armcx2, Hnrnph1, Rps16-ps2, Pttg1ip, Rsrp1, Cryz, Socs2, Selenof, Rps18-ps6, Plpp1, Rps3a1, Atp6v1g1, Mcfd2, Akr1a1, Col1a1, Eid1, Nnt, Tm7sf3, S100a11, Ddb1, Gas1, Nsa2, Prrx2,
Grcc10, Ppib, Svil, Vcl, Crtap, Id2, Rps11, Aebp1, Cnn2, Clic1, Morf4l2, Gng10, Rpl10, GM19558, Krtcap2, Thbs2, Vcan, Bgn, Plp2, Calu, Crabp1, Maged2, Prkacb, Ifitm3, Thbs1,
Ctsl, Gas5, Fkbp9, Meg3, Lpp, Ogn, Eif4a2, Snrpg, Fam3c, Smoc2, H1f0, Col3a1, App, Rpl27a-ps4, Hspa5, B2m, Zfp36l1, Msn, Nucb1, S100a6, Sptbn1, Cavin3, Cd99, Pcdhga10, Cxcl5,
Ptn, Ctnnb1, Maged1, Itgav, Lrp1, Tagln, Tmsb10, Pdia3, Osmr, Plxnb2, H3f3b, Mrfap1, Lpar1, Hnrnpm, Cnn3, Arl6ip5, Ndrg1, Txn1, Fn1, Emp1, Rbp1, Rab9, Brk1, Rabac1, Dynll1,
Txndc5, Wls, Lmna, Arhgef25, Tbrg1, Hcfc1r1, Npm1, Nudt4, Hmgn1, Sfrp1, Prdx4, Dnm1, Tuba1a, Rtraf, Tgfb1i1, Rps23, Actb, Rps7, Rpl28, Ctdsp2, Vkorc1, Txnip, Tmem165, Tuba1b, 9530068E07Rik,
Cbx6, Sar1a, Rpl13, Sfrp2, Gnai2, Gabarap, Tceal9, Ywhaq, Col6a1, Myadm, Sat1, Col1a2, Septin7, Rps5, Morf4l1, Cst3, Rbm3, Cnpy2, Kitl, Ddah2, Rps15a, Fstl1, Tpm1, Vegfd, Tspan4,
Snhg1, Mtch1, Sfr1, Rtn4, Hif1a, Eef1d, Anxa4, Ptma, Wsb1, Cpe, Septin9, Nptn, Gsn, Trim28, Man2a1, Srp14, Serpinb6a, Rps10, Add1, Slc12a2, Col5a2, Anxa1, Zfr, Rbbp7, H3c11,
Lox, Calm1, Lamp2, Sparc, Slc3a2, Basp1, Emp3
